# LIPA

Organism: Homo sapiens
Source: Harmonizome dataset CM4AI KOLF21J CRISPRi Gene Perturbation Atlas
Set type: gene perturbation
Association: gene-gene perturbation associations by differential expression of gene A following perturbation of gene B
Measurement: gene expression by RNA-seq

lipase A, lysosomal acid, cholesterol esterase. This gene encodes lipase A, the lysosomal acid lipase (also known as cholesterol ester hydrolase). This enzyme functions in the lysosome to catalyze the hydrolysis of cholesteryl esters and triglycerides. Mutations in this gene can result in Wolman disease and cholesteryl ester storage disease. Alternatively spliced transcript variants have been found for this gene. [provided by RefSeq, Jan 2014] (NCBI Entrez Gene Database, 3988)

Increased expression (262):
TAS2R5, NXPH3, PGAM4, PCDHB7, ELMO2, SOX18, CNTNAP4, KRT23, TBX18, AZGP1, OR10A6, GJA10, TMEM176A, OR51A7, IGFL3, WEE2, TMPRSS11A, SLC6A18, CD274, SPOCK2, PLEK, FGF21, DNAJC5B, ADAMTS4, GPR52,
LIPH, LMO2, MTTP, DCUN1D2, KRT78, B3GNT8, CPLX4, ACY3, SPACA7, FAM181B, OIT3, GPAT2, RNASEL, CD180, HRG, SPINK14, NPIPA3, S100A3, LYVE1, OLIG2, TUBB1, SCNN1G, GPR26, TAL2, TNIP3,
TGFB3, BSX, GMNC, GNG13, NR2F2, SCARA5, LOC124901449, PLAAT4, FAM240B, NECTIN4, HAO2, PDE4D, LTB4R2, MLN, PLCZ1, SLC2A2, KLB, MIOX, RNF227, WDR97, GLYATL1B, LOC124900192, LOC128125816, TMEM276-ZFTRAF1, SPMAP1,
SPMIP11, LOC114841035, SPDYE8, LITAFD, LINC02268, CPNE8-AS1, C17orf113, XKR3, OR52E4, CDC42BPA, AMHR2, CBLN3, CLIP4, NXPE2, NXPE1, TUBA3E, PCDHB12, PTPRH, PRB2, KLHL33, PCDHA3, UROC1, TMCO2, APOBEC1, HNF1A,
PCDHGC4, ASIC4, PNPLA1, FAM131C, CLEC17A, PGLYRP2, TACR2, CLDN22, S100G, CDK5R2, TMEM229A, FXYD3, PLA2G4D, LAIR1, TRADD, CYP4F22, CDH15, CDH10, FIBIN, ODF1, RGCC, RAB40AL, FBXO47, DALRD3, IL21R,
PTGIR, CPO, OR9Q1, CLEC7A, GAL3ST2, KCNK9, ERICH4, EDN2, POF1B, GABRR3, C6orf163, OR2V2, OCM, SLC4A1, MOBP, LMAN1L, FAIM2, SERPINB4, ESPNL, MEPE, ADAM11, LMX1B, CNGB1, GOLGA8R, ART4,
LRRC25, SH2D1A, TG, RBM24, C7orf33, AGAP2, SPHKAP, CDH17, NR5A1, PRSS33, PGR, CTRB1, RGS8, ZNF366, RORC, IER5L, DMRTC1, CELA2B, TOPAZ1, GCGR, PATE1, DBX2, BIN2, TBC1D28, PRR15L,
TRPM2, TMEM86B, OR14A16, TSPAN32, CHRM4, PXT1, SPINT4, NEUROD2, RNF222, OXER1, TMEM215, AHSG, ST18, LYZL1, APOL6, HEPN1, MIER2, HIPK4, MFSD6L, PRSS27, MYRF, NLN, PLAAT1, RHBG, MCAT,
APBB1, SLU7, WDR6, IMMP2L, PKNOX1, APEX2, MACO1, RRH, C1R, MKI67, TMEM182, MKRN2OS, FAM90A1, LRRC63, MAP3K19, NR4A2, CD1D, PACSIN2, ITGA9, KMT2D, SGCZ, CAAP1, UBE2QL1, NMB, TUT7,
NMRK1, PKIG, H2AJ, GPR18, GNAI1, PRTFDC1, RAB35, NPAS3, RIT1, ACBD7, SLC4A4, ATP8B2, DISC1, COL10A1, PCDHA10, FAN1, ZRANB3, ZNF528, PPIL6, CCDC50, TPCN2, KRTCAP2, OMA1, METTL5, DCUN1D1,
APOO, DOC2B, USP6NL, LRRC8B, AGBL5, MPST, NSRP1, PDLIM5, TJAP1, PBXIP1, APCDD1L, SRD5A3

Decreased expression (121):
RPL3L, ATP13A4, POM121L2, HDAC11, GABPA, TNNC2, LCN15, PNMA8B, CIMAP2, AGT, MYO18B, CXCL16, DNAJB7, S1PR1, CCR10, FGF8, OLAH, MTMR11, WNT9B, POLR3E, LMNA, FER1L6, GPR150, RBPJL, GON7,
CCNA1, PHETA2, CBLIF, FCRLB, ECT2L, IZUMO1, CD177, GOLGA4, HNRNPA0, PIP4K2B, COL27A1, PRMT5, ICA1, SNRPB, DEPTOR, HEMK2, ALDH5A1, DBI, ZNF280B, RAP1GDS1, PCDHA9, CCDC92, CD36, CGGBP1, HINT1,
HIGD1B, KRAS, ZNF138, RPS24, ZNF189, TMEM160, ZNF500, ANKRD44, UBP1, RPL12, SRD5A1, RAD54L, NOP53, TRIM21, OR6A2, RHBDF1, DNAAF4, PPP1R13B, OTUD5, PTPRG, CST3, FAM199X, NDUFV3, UNC45A, ATF6B,
YWHAQ, DDX1, DNAJA1, PRODH, GIP, UPRT, SIRT7, IL17RE, RFX1, ERH, C1orf56, AK9, RPL24, FOXO3, APLF, MT1H, USP6, CRYGS, NME4, MAML3, RELT, SOCS7, TPI1, NT5C2, C11orf96,
MGARP, ZSCAN16, EGFR, CRLF3, WDR26, ZNRF2, PAQR4, MACF1, WASF2, HACD4, PLPPR5, MYPOP, AXIN1, EPM2AIP1, MAPRE2, ETHE1, SPRTN, CKMT1A, CSK, DCAF15, CPNE8
